# CCDC62

Organism: Homo sapiens
Source: Harmonizome dataset LINCS L1000 CMAP CRISPR Knockout Consensus Signatures
Set type: gene perturbation
Association: gene-gene associations by differential expression of gene A following perturbation of gene B
Measurement: gene expression by L1000 assay

coiled-coil domain containing 62 (NCBI Entrez Gene Database, 84660)

Increased expression (250):
XPO7, SPRED2, CXCL14, HBB, ID1, FCGBP, IFI27, SELENBP1, ID3, PHLDA1, CA2, SERPINB9, BTG3, CD93, BTK, CEACAM5, ADIRF, CYP4B1, FRZB, LAMP5, OLFML3, CEP15, HPGD, CDH1, RBBP4,
MX1, CLDND1, LSM5, FABP5, ANXA2, ID4, SERPINA1, FGFR1, LGALS13, REEP5, CEMIP, ADH5, MDK, CXCL12, ITGA6, STK17A, SRC, RAB25, CDCA4, SPINK5, ACTA2, ESR1, CYTIP, BMP4, UCHL1,
EAPP, KRT20, SYBU, JCHAIN, AZIN1, TPBG, DKK1, ACSL5, EXOC5, IFIT3, FABP1, IFIT1, GPA33, LMO2, COX7B, CLIC5, ETS2, NUDT21, RSAD2, EEF1A2, TFPI, MPZL2, LTBP1, TUBB2A, DCTN4,
ALDH5A1, RBM3, TAF9B, AQP3, SLC30A1, DCPH1, RBBP8, CETN2, CCN2, ACTB, TXN, NTRK2, SPINK1, GSTO1, SKIC8, ERAP1, PEX2, PSAT1, PRDX2, GSTP1, THBD, CCNG1, IFITM1, MRPL19, EPCAM,
HNMT, DEFB1, PLEKHF2, NAT1, PDE4B, RMND1, IFI44L, THY1, SPARC, OAT, PSMC3, PLAT, ATP10B, UQCRC2, WFDC2, UBE2E3, SCUBE2, TMEM243, PNO1, GPRC5A, NELL2, SOD1, DMAC2L, RGS1, GPM6B,
CANX, GART, LY86, FBP1, AREG, KRT1, LTB, CEACAM7, DAXX, FMO5, HSPA13, SORD, ME2, ANOS1, ANKRD46, COXFA4, IGFBP6, MX2, ANKS1B, PFDN4, ANXA2P2, LGALS3BP, RNF14, DDX21, TMEM50B,
KRCC1, SLC39A6, TPGS2, RCAN1, PRRX1, EMP2, GLRX3, GLTP, RNF11, PRPH, LAGE3, VSNL1, ADH1B, GPX2, YWHAH, ZFYVE21, HBD, NPY1R, CRYZL1, CTSH, SNAP25, SDHD, SUMO3, RPS17, OAS1,
DDAH2, HOXB7, WEE1, DLD, PIGC, GET1, MDFIC, MOXD1, MXRA8, KIF18A, YIPF5, PLPBP, RCN2, MME, HIGD1A, ITM2C, STT3A, SIRT3, PAMR1, GJA1, FGF13, PRNP, FZD6, RTN1, BATF3,
KCTD9, SET, TBC1D9, TMEM14B, GLUD2, PLS3, CFH, RAB1A, HOXB2, LST1, MARCKS, STAT3, ISG15, GNAI3, OAZ1, PLGRKT, B3GNT2, EMP1, GMFB, CRYZ, CHKB, CNN3, ESD, NID1, EIF1AY,
COL14A1, HEPH, ASF1A, PER2, GGH, UBB, SCAMP1, CPOX, NFU1, DLAT, AOC1, MALL, CD200, POLE2, PIGP, CHMP1B, PPIP5K2, STMN2, SRSF1, F2RL1, PQBP1, NDUFB6, MRPL39, IFIT5, ENSA

Decreased expression (247):
PAN2, RNF167, TIMM22, GOLGA8A, IRS2, TTN, KRT7, TNNT1, TGM2, HOMER3, MINK1, PLOD2, MAGEA3, WDR7, CKM, PIEZO1, TARP, ZNF91, LIPG, DGKZ, MAP7, ACTA1, G6PD, GNA11, PLAAT3,
NEAT1, SNRNP70, PILRB, SLPI, ACADVL, SCGB2A2, ZSWIM8, BRD4, KLHL41, RRAGD, ZNF83, WASL, CXCL1, YBX3, SERPINB2, ANKRD36, AKAP8, PROM1, PDE4DIP, HSPA1A, AKAP12, TPSAB1, MYL2, KLHL24, CDK5RAP3,
ACSL1, ABAT, GALNT1, S100A8, LCN2, RABEP2, DES, TSPOAP1, PKD1P1, AKAP9, IRF3, SOBP, WASF1, FBXO11, FTH1, MYBPC1, FASN, TSPAN12, CLGN, ARGLU1, ZNF395, MBL2, NRCAM, TNFAIP2, CXCL5,
HACD1, MARCHF6, KLK2, PPP1R15A, PTGS2, KLK3, MB, TNFAIP3, GNAS, AGAP1, CXCL8, WT1, CCDC88A, AMDHD2, SUGP2, MAPKBP1, DENND4B, TNNC2, INTS6, CXCL13, CENPT, PEG10, MAZ, ANKRD27, PRKACB,
NUP85, TGFB1, AZGP1, CUX1, CCNL2, HS2ST1, KCTD13, RARRES1, DMPK, SLC38A1, CDK11A, AGO3, CAPRIN2, EFHD2, NSUN5P1, ABCC1, CDR2L, CAPN3, GALNT7, ALDH8A1, AP5Z1, DNAJB2, MYH3, PFKP, CSRP3,
RAP1GAP2, FAM117A, SRRM2, SPG7, HGS, COG7, RERE, NISCH, PRTN3, NXN, ZNF692, KLK11, SLC2A6, MMP7, RORA, LIMK2, LTBR, MAGEA12, TPP1, CMTR1, PRKRIP1, MMP10, NPIPA1, TUG1, PKN1,
KLK5, SLC4A2, GPRC5B, ACTN1, MYL1, PARP12, ENO3, MCM2, MED15, SLC25A11, USP48, SYNM, PIK3CD, PRUNE2, RIN2, MAN2C1, RAD23B, WDR19, LDB3, IPO13, ACTN2, BAZ2B, HERC2, ZZEF1, CAMTA2,
APMAP, IGF2R, WSB1, CLUH, GSDME, PNPLA6, CADM1, ARID1A, TYMP, POLR2A, TSPO, CUL9, SMPX, DVL2, S100A9, ANGPTL4, CXCL6, PHF1, GGA1, BBX, TXNRD1, GAK, MNT, DDAH1, ANAPC2,
NDRG1, HSPA6, PARP8, TKTL1, ELANE, COL9A2, TMPRSS4, ATP13A1, LTF, IFT122, RANGAP1, ATP6V1D, H2AC8, INPP4B, BCHE, OAZ3, CA3, CCDC93, ECHDC2, VGLL4, AKAP8L, TLE4, PDSS2, MYH2, CLASRP,
INPPL1, CITED2, SPEN, CREB3L2, ZCCHC2, DMXL2, NOTCH2NLA, MPO, WDR37, NUPR1, HAUS3, SMG7, SOD2, GALNT14, BAZ2A, EFNB2, SIDT2, ERCC5, MICAL2, EFNA1, LONP1, C11orf21

Link: https://ncbi.nlm.nih.gov/gene/84660
